Gene list: Pb cortical vivo development based, PMC6021418 (Table1)
Species: Homo sapiens
Database: Enrichr library Table Mining of CRISPR Studies
Study: PMC6021418
Set type: hits from tables of published CRISPR screens

Genes (29):
- CDH13 (cadherin 13)
- CDON (cell adhesion associated, oncogene regulated)
- CEP152 (centrosomal protein 152)
- CHST11 (carbohydrate sulfotransferase 11)
- CILK1 (ciliogenesis associated kinase 1)
- CNTN1 (contactin 1)
- COPS8 (COP9 signalosome subunit 8)
- DMD (dystrophin)
- DMGDH (dimethylglycine dehydrogenase)
- DSCAM (DS cell adhesion molecule)
- DSCAML1 (DS cell adhesion molecule like 1)
- EFNA2 (ephrin A2)
- FAT3 (FAT atypical cadherin 3)
- FGF10 (fibroblast growth factor 10)
- GRAMD1B (GRAM domain containing 1B)
- HPCAL1 (hippocalcin like 1)
- HS6ST2 (heparan sulfate 6-O-sulfotransferase 2)
- ITGB3 (integrin subunit beta 3)
- LPP (LIM domain containing preferred translocation partner in lipoma)
- MACF1 (microtubule actin crosslinking factor 1)
- MLLT10 (MLLT10 histone lysine methyltransferase DOT1L cofactor)
- NCMAP (non-compact myelin associated protein)
- NRG3 (neuregulin 3)
- PPEF2 (protein phosphatase with EF-hand domain 2)
- RAB27B (RAB27B, member RAS oncogene family)
- SEMA6D (semaphorin 6D)
- STX1B (syntaxin 1B)
- TRAPPC9 (trafficking protein particle complex subunit 9)
- USP9Y (ubiquitin specific peptidase 9 Y-linked)
